Organism: Homo sapiens
Source: Enrichr library LINCS L1000 Chem Pert
Set type: genes differentially expressed after treatment with a drug or compound
Resource: https://clue.io/

Up-regulated or higher (105):
CYSLTR2, USP7, GLP2R, FBXW10B, KIF5C, NOS3, ASAP3, BTD, GM2A, CCDC59, ALMS1, AQP1, ALPK1, ADCK2, PAX8, AMDHD2, APBB2, ITGB5, NPR2, HNF4G, JPT2, CLDN7, CFH, SH3BP5, PKP3,
ANKRD10, GZMA, FGFR1, AKR1B1, CEP72, AURKA, FAIM, EDEM3, PRCP, FDFT1, DPM2, GABRB3, CHMP1B, RAC2, ATP11A, NABP1, COL1A1, UTP14A, SLC5A6, GFAP, PGRMC1, CNPY2, XBP1, SMYD3, CYP3A7,
ATP2B1, DKK3, NOX4, MIR9-1HG, IL1R1, CD40, PSMB10, APOO, HCG4, DDX28, EN1, CALU, ATP2B3, ASIC2, ALOX5AP, ARHGAP33, BNIP3, CCR1, FAM149B1, HNRNPAB, CARMIL1, ARRB2, DR1, HADHA, ABCD3,
CD27, HDAC6, CYP2J2, DLEC1, ELAC2, GPR107, GGA2, DDB1, NUSAP1, PHKB, ALDH3A1, CLCNKB, CD44, ATP5F1C, NPM1, CA4, ARID5B, CACNG4, NPC1, POLB, CACNG5, C11orf71, ZC3H7B, BCLAF1, CCDC30,
AP2S1, ARHGAP35, EMC7, PTPRC, CERS4

Down-regulated or lower (88):
- EXT1 (exostosin glycosyltransferase 1)
- ZNF629 (zinc finger protein 629)
- ATP6V0C (ATPase H+ transporting V0 subunit c)
- HSPH1 (heat shock protein family H (Hsp110) member 1)
- RFPL2 (ret finger protein like 2)
- IPPK (inositol-pentakisphosphate 2-kinase)
- SSTR3 (somatostatin receptor 3)
- PLP1 (proteolipid protein 1)
- INF2 (inverted formin 2)
- IL1B (interleukin 1 beta)
- ALDH6A1 (aldehyde dehydrogenase 6 family member A1)
- BIRC3 (baculoviral IAP repeat containing 3)
- PRR5 (proline rich 5)
- HLTF (helicase like transcription factor)
- SNHG20 (small nucleolar RNA host gene 20)
- RFX1 (regulatory factor X1)
- BLOC1S1 (biogenesis of lysosomal organelles complex 1 subunit 1)
- MELK (maternal embryonic leucine zipper kinase)
- SPICE1 (spindle and centriole associated protein 1)
- CRYGC (crystallin gamma C)
- PLEKHM1 (pleckstrin homology and RUN domain containing M1)
- SEC63 (SEC63 protein translocation regulator)
- DCTN3 (dynactin subunit 3)
- SLC38A6 (solute carrier family 38 member 6)
- SLC38A7 (solute carrier family 38 member 7)
- KAZN (kazrin, periplakin interacting protein)
- ERC2 (ELKS/RAB6-interacting/CAST family member 2)
- PLS3 (plastin 3)
- GDI2 (GDP dissociation inhibitor 2)
- PLXDC1 (plexin domain containing 1)
- POLR3F (RNA polymerase III subunit F)
- SQLE (squalene epoxidase)
- SRGN (serglycin)
- RPL18 (ribosomal protein L18)
- CD47 (CD47 molecule)
- SPPL2B (signal peptide peptidase like 2B)
- CDC42 (cell division cycle 42)
- IGHM (immunoglobulin heavy constant mu)
- REEP4 (receptor accessory protein 4)
- HFE (homeostatic iron regulator)
- RPA1 (replication protein A1)
- SRPK3 (SRSF protein kinase 3)
- HEBP1 (heme binding protein 1)
- SERPINB13 (serpin family B member 13)
- PODXL (podocalyxin like)
- SPINK2 (serine peptidase inhibitor Kazal type 2)
- PLSCR2 (phospholipid scramblase 2)
- KCNJ12 (potassium inwardly rectifying channel subfamily J member 12)
- PRX (periaxin)
- SLC22A1 (solute carrier family 22 member 1)
- ANXA9 (annexin A9)
- CTSE (cathepsin E)
- RREB1 (ras responsive element binding protein 1)
- DEK (DEK proto-oncogene)
- PLA2G2E (phospholipase A2 group IIE)
- DYNLL1 (dynein light chain LC8-type 1)
- ARPC2 (actin related protein 2/3 complex subunit 2)
- PGRMC1 (progesterone receptor membrane component 1)
- ACOT7 (acyl-CoA thioesterase 7)
- EDA2R (ectodysplasin A2 receptor)
- SOD2 (superoxide dismutase 2)
- GMNN (geminin DNA replication inhibitor)
- JAG2 (jagged canonical Notch ligand 2)
- FMO5 (flavin containing dimethylaniline monoxygenase 5)
- TCF20 (transcription factor 20)
- SRC (SRC proto-oncogene, non-receptor tyrosine kinase)
- DNAJC7 (DnaJ heat shock protein family (Hsp40) member C7)
- SLC30A10 (solute carrier family 30 member 10)
- CAPZB (capping actin protein of muscle Z-line subunit beta)
- PPP1R14B (protein phosphatase 1 regulatory inhibitor subunit 14B)
- BBS4 (Bardet-Biedl syndrome 4)
- SIKE1 (suppressor of IKBKE 1)
- RGS5 (regulator of G protein signaling 5)
- DDX47 (DEAD-box helicase 47)
- HRH4 (histamine receptor H4)
- PLXNA1 (plexin A1)
- HNRNPH2 (heterogeneous nuclear ribonucleoprotein H2)
- CENPC (centromere protein C)
- KIF22 (kinesin family member 22)
- SOX11 (SRY-box transcription factor 11)
- ANAPC13 (anaphase promoting complex subunit 13)
- NPEPL1 (aminopeptidase like 1)
- LPGAT1 (lysophosphatidylglycerol acyltransferase 1)
- EML3 (EMAP like 3)
- PKLR (pyruvate kinase L/R)
- AHCYL2 (adenosylhomocysteinase like 2)
- ZNF586 (zinc finger protein 586)
- SLC29A1 (solute carrier family 29 member 1 (Augustine blood group))

Set: CPC015 A549 6H-proscillaridin a-10.0
